BRD-K76694128_DCC-2036_A549_24_h_1.11_um
Homo sapiens, Harmonizome dataset LINCS L1000 CMAP Signatures of Differentially Expressed Genes for Small Molecules

Set type: small molecule perturbation
Association: gene-small molecule associations by differential expression of gene following small molecule perturbation
Measurement: gene expression by L1000 assay

Increased expression (5):
- DDX10 (DEAD-box helicase 10)
- FBP1 (fructose-bisphosphatase 1)
- IGF2BP3 (insulin like growth factor 2 mRNA binding protein 3)
- KRT18 (keratin 18)
- RGS2 (regulator of G protein signaling 2)

Decreased expression (9):
AKR1C1 CADM1 CEBPB CLCA4 FGFR3 JAG1 KLF9 RPA3 UGDH
